Organism: Homo sapiens
Source: Harmonizome dataset LINCS L1000 CMAP Signatures of Differentially Expressed Genes for Small Molecules
Set type: small molecule perturbation
Association: gene-small molecule associations by differential expression of gene following small molecule perturbation
Measurement: gene expression by L1000 assay

Increased expression (142):
- 1060P11.3
- ADH1B (alcohol dehydrogenase 1B (class I), beta polypeptide)
- ADM (adrenomedullin)
- AKAP8 (A-kinase anchoring protein 8)
- ALDH1A3 (aldehyde dehydrogenase 1 family member A3)
- AMOTL2 (angiomotin like 2)
- AREG (amphiregulin)
- ARGLU1 (arginine and glutamate rich 1)
- ASNS (asparagine synthetase (glutamine-hydrolyzing))
- ATF3 (activating transcription factor 3)
- ATP6V1D (ATPase H+ transporting V1 subunit D)
- BAMBI (BMP and activin membrane bound inhibitor)
- BMP2 (bone morphogenetic protein 2)
- BTG2 (BTG anti-proliferation factor 2)
- BTG3 (BTG anti-proliferation factor 3)
- C7 (complement C7)
- CAV1 (caveolin 1)
- CAV2 (caveolin 2)
- CCN1 (cellular communication network factor 1)
- CCNL1 (cyclin L1)
- CD24 (CD24 molecule)
- CD52 (CD52 molecule)
- CHAC1 (ChaC glutathione specific gamma-glutamylcyclotransferase 1)
- CHRDL1 (chordin like 1)
- CITED2 (Cbp/p300 interacting transactivator with ED-rich tail 2)
- COL14A1 (collagen type XIV alpha 1 chain)
- COL15A1 (collagen type XV alpha 1 chain)
- COL6A2 (collagen type VI alpha 2 chain)
- COL6A3 (collagen type VI alpha 3 chain)
- CSRP1 (cysteine and glycine rich protein 1)
- CXCL1 (C-X-C motif chemokine ligand 1)
- CXCL13 (C-X-C motif chemokine ligand 13)
- CXCL2 (C-X-C motif chemokine ligand 2)
- CXCL3 (C-X-C motif chemokine ligand 3)
- CXCL8 (C-X-C motif chemokine ligand 8)
- CYP1B1 (cytochrome P450 family 1 subfamily B member 1)
- CYP4B1 (cytochrome P450 family 4 subfamily B member 1)
- DDIT3 (DNA damage inducible transcript 3)
- DDIT4 (DNA damage inducible transcript 4)
- DMTF1 (cyclin D binding myb like transcription factor 1)
- DNAJB9 (DnaJ heat shock protein family (Hsp40) member B9)
- DUSP1 (dual specificity phosphatase 1)
- DUSP5 (dual specificity phosphatase 5)
- ECM1 (extracellular matrix protein 1)
- EGFR (epidermal growth factor receptor)
- EGR1 (early growth response 1)
- EPAS1 (endothelial PAS domain protein 1)
- FABP4 (fatty acid binding protein 4)
- FLRT2 (fibronectin leucine rich transmembrane protein 2)
- FOS (Fos proto-oncogene, AP-1 transcription factor subunit)
- FOSB (FosB proto-oncogene, AP-1 transcription factor subunit)
- FOSL1 (FOS like 1, AP-1 transcription factor subunit)
- FUBP1 (far upstream element binding protein 1)
- G0S2 (G0/G1 switch 2)
- GABARAPL1 (GABA type A receptor associated protein like 1)
- GADD45A (growth arrest and DNA damage inducible alpha)
- GALNT3 (polypeptide N-acetylgalactosaminyltransferase 3)
- GEM (GTP binding protein overexpressed in skeletal muscle)
- GPM6B (glycoprotein M6B)
- GPNMB (glycoprotein nmb)
- HBB (hemoglobin subunit beta)
- HBEGF (heparin binding EGF like growth factor)
- HERPUD1 (homocysteine inducible ER protein with ubiquitin like domain 1)
- HLA-G (major histocompatibility complex, class I, G)
- HMGCS1 (3-hydroxy-3-methylglutaryl-CoA synthase 1)
- HNRNPH1 (heterogeneous nuclear ribonucleoprotein H1)
- HOPX (HOP homeobox)
- HPGD (15-hydroxyprostaglandin dehydrogenase)
- HSPA6 (heat shock protein family A (Hsp70) member 6)
- IER2 (immediate early response 2)
- IER3 (immediate early response 3)
- IER5 (immediate early response 5)
- IGKV1-5 (immunoglobulin kappa variable 1-5)
- IGKV4-1 (immunoglobulin kappa variable 4-1)
- IL6 (interleukin 6)
- IRS2 (insulin receptor substrate 2)
- JCHAIN (joining chain of multimeric IgA and IgM)
- JUN (Jun proto-oncogene, AP-1 transcription factor subunit)
- JUNB (JunB proto-oncogene, AP-1 transcription factor subunit)
- KDM3A (lysine demethylase 3A)
- KDM5D (lysine demethylase 5D)
- KHDC4 (KH domain containing 4, pre-mRNA splicing factor)
- KLHL21 (kelch like family member 21)
- LDLR (low density lipoprotein receptor)
- LMO3 (LIM domain only 3)
- LMO4 (LIM domain only 4)
- LYZ (lysozyme)
- MAFF (MAF bZIP transcription factor F)
- MEIS2 (Meis homeobox 2)
- MSANTD2 (Myb/SANT DNA binding domain containing 2)
- NAV2 (neuron navigator 2)
- NEAT1 (nuclear paraspeckle assembly transcript 1)
- NFIL3 (nuclear factor, interleukin 3 regulated)
- NIBAN1 (niban apoptosis regulator 1)
- NOL3 (nucleolar protein 3)
- NR4A1 (nuclear receptor subfamily 4 group A member 1)
- OGT (O-linked N-acetylglucosamine (GlcNAc) transferase)
- P3H2 (prolyl 3-hydroxylase 2)
- PAIP1 (poly(A) binding protein interacting protein 1)
- PHLDA1 (pleckstrin homology like domain family A member 1)
- PLEKHA5 (pleckstrin homology domain containing A5)
- PLPP3 (phospholipid phosphatase 3)
- PLS3 (plastin 3)
- PMAIP1 (phorbol-12-myristate-13-acetate-induced protein 1)
- PNISR (PNN interacting serine and arginine rich protein)
- PPP1R15A (protein phosphatase 1 regulatory subunit 15A)
- PTGER3 (prostaglandin E receptor 3)
- QPCT (glutaminyl-peptide cyclotransferase)
- RAB11FIP2 (RAB11 family interacting protein 2)
- RCBTB2 (RCC1 and BTB domain containing protein 2)
- RGS1 (regulator of G protein signaling 1)
- RGS2 (regulator of G protein signaling 2)
- RPS4Y1 (ribosomal protein S4 Y-linked 1)
- SAT1 (spermidine/spermine N1-acetyltransferase 1)
- SFRP1 (secreted frizzled related protein 1)
- SGK1 (serum/glucocorticoid regulated kinase 1)
- SIK1 (salt inducible kinase 1)
- SLC19A2 (solute carrier family 19 member 2)
- SLC2A3 (solute carrier family 2 member 3)
- SNAI2 (snail family transcriptional repressor 2)
- SPARCL1 (SPARC like 1)
- SPRY2 (sprouty RTK signaling antagonist 2)
- SQSTM1 (sequestosome 1)
- STC2 (stanniocalcin 2)
- TBX3 (T-box transcription factor 3)
- TCEAL9 (transcription elongation factor A like 9)
- TES (testin LIM domain protein)
- TFPI2 (tissue factor pathway inhibitor 2)
- TGIF1 (TGFB induced factor homeobox 1)
- TIPARP (TCDD inducible poly(ADP-ribose) polymerase)
- TRA2A (transformer 2 alpha homolog)
- TRIB1 (tribbles pseudokinase 1)
- TSC22D2 (TSC22 domain family member 2)
- TUBB2A (tubulin beta 2A class IIa)
- UBQLN2 (ubiquilin 2)
- VAMP1 (vesicle associated membrane protein 1)
- VEGFA (vascular endothelial growth factor A)
- XBP1 (X-box binding protein 1)
- ZBTB20 (zinc finger and BTB domain containing 20)
- ZFP36 (ZFP36 zinc finger CCCH-type)
- ZFP36L1 (ZFP36 like 1 zinc finger CCCH-type)
- ZW10 (zw10 kinetochore protein)

Decreased expression (35):
LTBP1, SYNGR2, ARFIP2, B3GNT1, KDELR3, AGR2, EXOSC4, FCGBP, MTCH2, LRBA, SLC16A3, RAD51C, ANPEP, KCTD12, THBS1, PON2, CCNA2, ABLIM1, CSK, CENPA, CA12, ACAT2, MRPL17, HOXC10, CDK2AP1,
PLK1, MYC, EBP, ANP32A, NT5DC2, PBK, MARCKS, GMDS, CDK6, IMPA2

Gene list: BRD-M86331534_BJM-ctd2-9_CL34_6.0_h_10.0_um
